# ESR1 (DataSet_03_070)

Organism: Homo sapiens
Source: KnockTF
Method: differential expression after knockdown or knockout of a transcription factor or cofactor; direction is not given

Most changed genes, in the source's order (500):
CLDN1, DPY19L3, MET, TNFSF4, IFI44L, SLC35F5, STYX, TIMP3, OSGIN2, TAF13, WSB1, SLC7A2, SERPINB2, IL1R1, RAB27B, CAMK2N1, SNORD45B, CNN1, SLC71A2, CDC20, TPCN1, APOBEC3B, PIGK, TPX2, TXN,
DICER1, SNCA, RGS4, CDK1, MIR32, GDI1, ALDH2, IL7R, BUB1B, KNL1, RNF182, SNORD104, LRRC49, ASF1B, MKI67, TEX9, SNORA61, ATP8B2, CD68, MMP11, PLK1, SLC8A1, CYFIP2, ABCA1, CPXM1,
SNORA16A, BUB1, NRAS, IFI44, ADH1B, CD226, HAS2, PC, PALMD, CXCL12, HYOU1, ACOX1, RMRP, SYT1, ANLN, CENPF, CCNA2, RACGAP1, MYBL2, ESCO2, OPN1LW, NDUFS3, AURKB, TMED8, LMNB2,
PMAIP1, GPX7, ADAMTS1, CIT, SPOPL, GINS1, HSP90AA6P, SPON2, GRIA4, DTL, TNC, KIF20A, DHFR, CLN8, ADAMTS19, BCORP1, BTN3A3, PRR11, SERPINE2, BTBD3, TMEM119, SETD7, ZNF705A, CDCA8, SNORD116-21,
SLC6A9, B3GALT1, TM4SF1, SNORD116-22, SLC7A11, ADGRL3, GAS2L3, SNORD29, KAT2B, ACTG2, SNORA20, AURKA, H1-5, CD63, CCNB2, BRIP1, VEGFC, SNORD80, MSRB3, NUSAP1, NEIL3, HSPA4L, MMP10, IGSF9B, CKS1B,
CPT1A, SNORD116-24, TAPT1, FBXL4, CHI3L1, FAM114A1, ADRA2C, KIF2C, NID2, SNORD114-26, SLC40A1, KIF23, NEK2, CLDN11, ANO3, SLC33A1, RASGRP1, ADAM12, FAM167A, AS3MT, UBE2T, TUBGCP4, B3GALT5-AS1, TOMM34, IQGAP3,
OXTR, RPS6KB1, SGO2, HCP5, MYEF2, TBC1D19, ETV1, EDF1, MID1, H2BC14, DPY19L2, ABCC3, PSMB6, COL1A1, KLHL28, ARHGDIB, ABTB3, SKA3, PLPPR4, MYBL1, UBE2E3, B3GNT5, CCNE2, SNHG12, INA,
CDCA3, SLC17A5, SKP2, STRA6, ALDH1L2, GCLM, TOP2A, BTN3A2, ISLR, MAPK6, ST3GAL2, DIO2, E2F7, CEP55, PLK4, OCLN, BZW2, PSAT1, SPC25, LNPEP, CKAP2L, SNRNP40, JPT1, KIF15, PTGFR,
SNORA2B, TRIP13, LITAF, RORB, SLC16A6, FCHO2, ZNF737, MMP1, FJX1, SPAG5, CUL5, NEDD4, SCARB2, NCAM2, NCAPH, LZTFL1, SKA1, RAMP1, MPHOSPH10, AREG, SHCBP1, VPS4B, MED18, SPTLC2, SLIT2,
ACTA2, CENPI, SCPEP1, RAB42, TMPPE, FKBP2, IGFBP3, GAS1, MAD2L1, PSMD10, LRRC17, C1S, ASPA, CYTL1, HJURP, FAIM2, SLC46A3, DHRS7, LYPD1, PLTP, SNORD42A, RPPH1, ANAPC7, RNF144A, SRXN1,
ARHGAP42, YIPF5, DGUOK, POLR2F, SNORD115-31, HMGN2, LRRC34, PIK3CA, NMRAL2P, DRAM2, PPM1K, SYTL5, ERMP1, IFI30, DLGAP5, IGF1, SNORD25, NEMP1, HERC6, RFK, SLC38A4, AZIN1, EPHX1, NUP93, KCNK10,
XCL1, SLC4A4, SPOCK1, NETO2, CCDC127, KIF20B, PEG10, KIAA0319L, DLEU1, SEPTIN10, ARL15, CLPTM1L, CEP97, GINS2, XRCC2, POC5, STIL, TMEM229B, TMEM9B, PDS5A, SMC4, UHMK1, SAT1, ARHGAP11A, SVIL,
NAP1L3, SNORA2A, EPHA4, SERINC5, CBX5, NEK3, PRPF38A, KIT, SPA17, RPL24, COL4A1, RHOJ, JUP, TMEM170A, RUMY2, GPR183, BNIP3, APOBEC3C, AXIN1, MYH10, NCAPD3, GAB2, VEGFA, CUL4B, SUCLG2,
ARL4D, FBLN1, RDH10, COXFA4, SNORD83A, ZNF486, UBE2C, HSP90AA1, TNFSF10, DYNC1I2, PGAP1, DSN1, SCARNA12, TTLL7, CRABP2, JKAMP, AP3M2, PRC1, CLDN12, CYP2U1, CD200, TSKU, TTK, MATN2, C5orf24,
AKAP10, MTF2, SLFN12L, XYLT1, DEXI, RAB27A, LTBP2, LUZP2, PRUNE2, CENPE, NHLRC2, OAS2, LIPK, DNAJC10, SNORA71A, EFNA5, ALG5, CEP170, PYROXD2, CYB5R1, FNDC3A, MAGEC2, STX12, SLC3A2, PRDX6,
C1GALT1C1, LEO1, RPS13, SNORA40, ASNS, NDC80, ZFPM2, TTLL4, EXOSC9, C1D, HSPD1, DEPDC1B, NUF2, DOCK2, H4C8, CCND3, NPC2, ADAM23, FOSL2, GGCX, SLC39A14, CER1, C6orf62, OR14I1, NXT2,
H2BC7, SNORD68, DPYSL3, BSPH1, MBD3L1, MIR181A2, PDE7B, KIF14, COL15A1, ZC4H2, GSN, DPY19L2P1, FAM111B, PDGFRA, PRICKLE1, MYL12B, RPS6KA2, PSG4, BRCA1, NUCB2, SCARNA13, ARHGAP19, COX17, SNRPB, ABHD5,
DIP2C, CYP3A4, CBL, FAM20A, SLC4A8, H1-1, MIR181B1, SIPA1L1, CKAP2, IMPA2, COQ3, RNF185, EPHA5, SLC25A30, DDHD1, MYL12A, RRM1, CLN5, ADAMTS5, ACOX2, OR6C75, ARL11, NLGN1, LPGAT1, PTS,
SKA2, PDK3, SUCLA2, KPNA2, EFEMP1, ZNF738, OR6N2, CDK2AP1, HAX1, SSR4, LRRN1, CYRIB, AEBP1, SNORD45A, RPL23P8, CKS2, NIPAL1, SDF2L1, LPAR4, SPINK9, TGFB1, SOD2, CCDC68, KTN1, CCDC47,
TAX1BP3, SLC12A8, TLE4, TRIM68, HSD11B1, NELL2, BCL2L11, KIF11, ARSJ, OR2A5, UBLCP1, LIPC, NDFIP2, TPTE2P3, SLC39A6, SCHIP1, C18orf54, ADAT1, JAG1, CSRP2, SNORD75, XCL2, XRRA1, FCHSD2, H2AC20
